Silenced gene: KCNK15
Species: Homo sapiens
Database: CM4AI KOLF21J CRISPRi Gene Perturbation Atlas, Harmonizome

Up-regulated genes (245):
HTR4, NTRK3, HKDC1, BCAS4, MAP3K8, KIAA1755, LHX2, TUBB3, KRT17, TSKS, CLEC19A, ACSM1, DMBX1, H2BW2, AKR1C3, ZNF750, GGN, CCDC194, ZNF326, LORICRIN, CHRNG, KCNH3, FASTKD1, GP1BB, AIRE,
KNG1, TLDC2, DNAAF19, CYP2E1, AWAT1, PHYH, NOBOX, ATG2A, AHSG, CHRFAM7A, STEAP4, GRXCR2, TEKT5, HEATR5A, EXOC8, CCDC187, MUC20, IRF6, SST, GLP2R, TRIM74, UBE2L5, GAPDHS, ZC3H12D, C3orf52,
EIF2S3B, WFDC1, CCDC92, JADE3, INSL3, ETV2, ADAMTS6, CFAP97D2, KLHL1, MMAA, UTS2R, CRIP2, GYS2, PPP1R14C, UQCC1, NOTO, CHRNA10, SIDT1, AMIGO1, IRX5, GSX2, PRPH, SLC8A1, TMEM215, LYPD5,
PCDHB12, LTBP2, ST18, KRTAP5-11, CYSTM1, ADAM20, SLC24A4, ATOH1, IQCC, RBM24, ITSN2, ADRA1B, PCDHGA7, TEKTL1, SPECC1L, RASSF6, IRAG2, ASCL2, ACVRL1, PRIM1, FOXD1, RPRD2, TMEM40, CCN3, XCR1,
TBC1D3L, SLC7A4, H3C14, GRP, CLEC7A, PRUNE1, CBX8, P2RX1, HNF1A, SGCA, OR2AT4, CST11, SP140, ATP11A, CIROZ, AWAT2, CSNK1A1L, ZNF470, CENPE, CDH13, SEC24A, TNFSF15, OR2A25, KCNT1, MAGEB4,
GFI1, BBS9, OR10A4, KCNS2, ZNF626, SCUBE1, KCNH8, TPRX1, H3C13, SLC6A1, PCDHA13, FOSB, SLC30A2, CNR2, OLFML3, IL18, SLC37A2, SERINC4, ASCL5, NAP1L2, PAN3, LRRN1, PRG4, FABP9, MSANTD1,
PIGU, XRCC3, GPR150, GRAP, DUSP2, TNC, PTGER4, OR6B1, DNAJB1, ACSBG2, ZNF555, OR51M1, OSCAR, LRRC32, CDH17, MKLN1, TMPRSS11F, CD86, TNRC18, EBF4, H4C12, CLXN, FAM163A, PRELID2, AFF1,
FNDC9, JPT2, AP2A2, SORBS1, PRSS8, PCDHGB4, ABCC9, NLRP6, NACA2, ZNF436, AKNA, PLAAT4, RETREG2, FER1L6, CD177, EXTL1, LTB, FASTKD5, C9, ERVFRD-1, CAMK2A, EPPIN, SLFN11, MOS, FOXJ2,
MBD3L3, NQO1, SCNN1B, ZNF585B, IL21R, SPDEF, TMA7B, PDS5B, ATP8B2, C5AR2, TAS2R5, ARHGEF15, KL, ACAT1, GPD1, CRHBP, ROBO4, PLA2G4E, COIL, CD22, ALDOB, CDC42EP5, FAM153A, MSRB3, LOC114841035,
AZIN1, CGRRF1, APOL6, SCRT2, GUCY2D, FGR, PNMA6F, PRKAR1B, SH2D1A, NFAM1, WFDC8, SLC46A3, PIK3C3, PNKD, SDSL, GPR26, DBX2, SSTR2, TRIM56, MAB21L3
